Organism: Homo sapiens
Source: Harmonizome dataset Tahoe Therapeutics Tahoe 100M Perturbation Atlas
Set type: drug perturbation
Association: gene-drug perturbation associations by differential expression of gene following drug perturbation
Measurement: gene expression by RNA-seq

Increased expression (100):
MYH9 B2M KCNMA1 VEGFA HSP90B1 CALR HOOK2 COL6A3 HNRNPA2B1 LIMS1 TMSB4X LPP PGK1 GARS1 COG5 HSPA9 JAK1 TTC3 PAPOLA CDH13 ATP13A3 UBA6 SBF2 TPM3 TENT2
PJA2 OPTN GNAI3 GFPT1 UBE2D3 LUC7L3 AP3B1 PLEC GOLGA4 SETD5 FXR1 YBX1 SF3B1 PIK3C3 VCAN NAV1 BIRC6 STK17B UBQLN1 RNF145 FER RPS12 STAT1 FOXJ3 EEF1G
XPO1 U2SURP YWHAQ PARP14 CSNK1A1 DIDO1 ASAP2 COG6 MORF4L1 WNK1 CCNL1 BDP1 SH3GL1 AP3S1 MORF4L2 NRIP1 COPA HYOU1 DDX56 GNL2 CAP1 COPB2 TRIP12 TMEM167A HERC4
SLC8A1 LAMB1 FAM13B NOP58 ICE1 TPM1 OSBPL2 ADAR SETX SCFD2 KIAA0319L PPP1R2 EMP1 RPTOR C5orf15 YIPF5 CTNNA1 NGLY1 RSRC2 ECPAS BNIP3L BCLAF1 CYLD HYCC2 ZNF146

Decreased expression (100):
GAPDH, TMSB10, MT2A, ZC3HAV1, UBC, LOX, FN1, PHLDA1, SDC4, SRPK2, MAP4K4, MEF2A, TGFBI, CCNI, HS2ST1, ERC2, IL6, PPFIBP1, TIMP3, ANXA5, SERPINE2, TXNIP, COL1A1, DCBLD2, ZNF395,
LRBA, ENO1, STC1, NDRG1, ARID4B, GRB10, SLC4A7, SEC31A, WSB1, IMMP2L, HIP1, SPAG9, SEPTIN7, FNDC3A, APLP2, PXMP2, FLNA, AGAP1, MBD5, VCL, AHR, B4GALT5, VIM, PRSS23, GLIS3,
ERRFI1, SOS2, OSMR, PCM1, TRPS1, PRELID2, EXOC4, RAB7A, NRP1, CLTC, PALLD, CDK6, CCDC88A, HYCC1, GNAQ, MACF1, WAC, CAV1, ZNF207, ZKSCAN1, DNAH11, WWTR1, AHNAK, ROBO1, ARID5B,
NUCKS1, OGA, MT1X, EFNA5, ITGA2, KMT2E, CAMSAP2, IGFBP3, ARIH1, ITPR2, PTPN1, EEF2, FAF1, FEZ2, SETBP1, THOC2, ATRX, RPS6, IL6ST, KANSL1, FBN1, VPS35, RTN4, MAPKAP1, KIRREL1

Gene set: Lucanthone_SW 1088
Lucanthone perturbation in SW 1088 cell line (Tahoe Therapeutics)
